Gene list: N20C
Species: Homo sapiens
Database: Enrichr library LINCS L1000 Chem Pert Consensus Sigs
Set type: genes differentially expressed after treatment with a drug or compound
Resource: https://maayanlab.cloud/sigcom-lincs/#/Download

Up-regulated or higher (245):
ABCB4, SERPINA1, KRT19, PLSCR4, TESC, TGFBR3, ATP8B1, HSPA1A, CTPS1, PTX3, NHERF1, TMBIM4, PGBD5, HGF, TLE5, MKRN1, AQP3, SLPI, TFDP1, ID1, BSG, B3GNT2, BCHE, PI3, ELAC2,
CEACAM6, CCL20, KRT8, CXCL5, P3H2, NUP85, SLC16A1, CNOT4, GGNBP2, CD53, MID1, NDP, PDGFD, CXCL6, HSD17B11, CD99, GABRE, LPAR6, TNFSF15, GNA11, STK38, RHOA, MUC5B, PLP2, NCAPD2,
CDC34, NNMT, ARHGEF18, SELENBP1, CERS2, PLK2, TCN1, TPST2, TBXA2R, OPN3, PDIA4, TACSTD2, RARRES2, PRDX2, DPP4, DPY19L1, RNASE1, RSAD2, COBL, SEMA6A, EPHX3, TRAPPC3, EFNA1, SPRR3, CFLAR,
SELENOP, CHPT1, PARP4, SLC24A3, NKG7, PPP1CC, SLC43A3, CGRRF1, CCL18, LITAF, BIRC2, COQ2, ACKR3, STEAP3, ZNF24, IFITM1, DNAJC15, MS4A4A, EIF3I, VPREB1, EVA1B, SLC20A1, RAMP1, HS3ST1, RPS6KA1,
CYTL1, KRT18, NAT1, ZNF551, HBEGF, TFF3, AKAP8, CXCL1, ATP6V0D1, JMJD1C, HAMP, NR4A2, PYCARD, CRK, IFIT3, EMP3, CCL13, SDC2, APOL2, ZNF107, TFF1, SLC39A6, LRP10, CEACAM1, KMO,
EIF2S3, CLDN4, NSDHL, TRH, MICB, GPRC5C, TMEM47, ASNSD1, SIAH2, SMARCD3, ESR1, ATP1B1, CARMIL1, SPINK1, TRAPPC6A, WASF3, CD320, TOR1AIP1, GALNT3, NFE2L2, AKR1B10, FCGBP, GJA1, CDR2, LEPROTL1,
C3, FBN2, DCPH1, HPGD, CLDN7, SLC2A6, TJP3, S100A4, CUTA, PDGFA, GRIA2, ALOX5, OAS1, PGAM1, ATP1B3, DNAJB6, CENPE, STAP2, SLC6A14, TAX1BP1, CLDN1, LRRC37A3, PTDSS1, WDR6, S100B,
SAMD4A, MRFAP1L1, TLE2, METRN, GPX3, DTX4, IL17RB, IFITM2, PLAAT4, FCGR2B, GABARAPL2, SSR4, ADORA2B, ZMPSTE24, FRZB, PIH1D1, LHFPL6, RXYLT1, FKBP11, PODXL, SLC17A9, NFE2L3, ASXL2, AKIRIN1, MCOLN1,
INSR, UGCG, CYP24A1, PPP2R5E, BAMBI, DBI, ZNF253, RFC2, ZNF586, NPY1R, TENT5A, ZNF83, TENT5C, TNFSF10, MSX1, KAZN, SLC25A37, SLC30A1, ELOVL2, ZNF91, NR2F2, HMGB3, EZH2, OLFM1, KRT13,
SLC33A1, TNFRSF10B, TFPI2, PLAU, SCAF11, BPGM, CASK, PIP5K1B, MAPKAPK2, DIAPH2, ID2, ZNF430, HOXB6, CASP2, PAX6, GAD1, TP53BP2, GYPC, CCN1, GSTK1

Down-regulated or lower (241):
ABLIM1 ACSL1 ACSM3 ACTA1 ACTA2 ADGRG1 AKR1C2 AKR1C3 ALCAM ALDH7A1 ALOX15B ANK2 ANO10 ANXA1 ANXA3 ATP2B4 ATXN1 AZIN1 BASP1 BAX BEX3 BST1 BZW2 CA2 CADM1
CALML3 CAMTA2 CAST CCL19 CCNA1 CCP110 CD36 CD9 CEMIP CHMP4A CHST2 CIAO3 CILP CKB CLC CLCA2 CLDN8 CLU CNN3 COL11A1 COL9A2 COPS7A COX5A CPNE1 CPT1A
CPVL CRISPLD2 CRYBG1 CSRP2 CSTA CXCL13 CXCL9 CYB561 DAPK1 DAZAP2 DDX41 DEPP1 DGUOK DLD DLK1 DNAJA3 DPYSL2 DPYSL3 DSG1 DUS4L EAPP ELOVL6 EML1 ENG ENO3
ENPP2 EPB41L4B EPCAM EPHA3 EREG ERMP1 ESRP1 FABP4 FABP5 FABP7 FAR2 FASN FCER1A FEZ1 FHL1 FLG FMO1 FSCN1 FTH1 FZD5 FZD7 G0S2 G6PD GAB2 GAL
GATA3 GMPR GNAI1 GNB2 GPC1 GPSM2 GRB7 HCFC1R1 HGS HILPDA HIRA HMGA1 HMGCS1 HSD11B1 HTATIP2 IDH2 IFRD1 IFRD2 IGSF3 IKZF1 ITGA2B ITGAE ITGB4 KANK1 KCTD12
KDM3A KLF9 KLK5 KLK8 KRT14 LAMP3 LDHB LGALS1 LGALS2 LMCD1 LMNA LPIN1 LTBP1 MAGEA3 MAGEA6 MAOB MAP7 MAPKAPK3 MARCKS MBOAT2 MFHAS1 MGAT4B MLF1 MLF2 MLLT11
MMP1 MNAT1 MSMB MYCN MYLK NDFIP1 NDRG1 NEBL NMU NPR3 NVL OAT OSBPL9 PACSIN3 PCK1 PCSK1N PDP1 PEA15 PENK PHYH PIR PLA2G4A PLBD1 PLPPR4 PMM2
POPDC3 PPBP PPP1R14B PRAME PRKAR2B PRKCQ PTGS2 RAB40B RAB4A RAD23B RALGDS RBP1 RCN2 RHOB RNASE2 RNF167 RPA3 S100A6 SCD SCG5 SCYL3 SERPINB2 SHC1 SLC2A4RG SLC37A4
SLC38A1 SLC39A4 SLC3A2 SPAG16 SPAG4 SPARC SPINK2 SPOCK1 SPRED2 SPTSSA SQLE SRC SRD5A1 ST3GAL5 SULT1C2 SYBU TAGLN2 TCEAL9 THBS1 THBS2 THEM6 TKT TMC5 TMEM204 TNC
TNFAIP3 TNFSF4 TP63 TPSAB1 TPSB2 TRAP1 TRIB1 TYRP1 UBE3B UVRAG VTCN1 VWF XPNPEP1 ZNF395 ZNF423 ZNF512B
